CPC005 HA1E 24H-ly-294002-10.0
Homo sapiens, Enrichr library LINCS L1000 Chem Pert

Set type: genes differentially expressed after treatment with a drug or compound
Resource: https://clue.io/

Up-regulated or higher (35):
ABR, ACSF2, APMAP, ATP6V0A1, C1QA, C1QB, C2CD2L, CDC14B, COPS7B, COPS8, CTSE, DIMT1, ENPP1, EPS8L1, FBXO7, GPER1, HLA-DRA, HNRNPA3, HTR5A, IFT74, ITCH, KBTBD11, KLHL26, LOC145678, MAPRE3,
NRIP3, ODAD2, OLFML1, P2RY2, PPFIBP2, PPIA, SNAP25, STUM, SYNRG, TMEM230

Down-regulated or lower (68):
- CHST3 (carbohydrate sulfotransferase 3)
- BTC (betacellulin)
- RPN1 (ribophorin I)
- RNH1 (ribonuclease/angiogenin inhibitor 1)
- GAPDH (glyceraldehyde-3-phosphate dehydrogenase)
- ZBTB35 (zinc finger and BTB domain containing 35)
- CCDC186 (coiled-coil domain containing 186)
- GOLPH3 (golgi phosphoprotein 3)
- CYB5A (cytochrome b5 type A)
- BZW1 (basic leucine zipper and W2 domains 1)
- AQP1 (aquaporin 1 (Colton blood group))
- TENT4A (terminal nucleotidyltransferase 4A)
- CHL1 (cell adhesion molecule L1 like)
- GGTLC2 (gamma-glutamyltransferase light chain 2)
- ASB9 (ankyrin repeat and SOCS box containing 9)
- NFIL3 (nuclear factor, interleukin 3 regulated)
- E2F4 (E2F transcription factor 4)
- DCK (deoxycytidine kinase)
- GHR (growth hormone receptor)
- EXT2 (exostosin glycosyltransferase 2)
- NPRL3 (NPR3 like, GATOR1 complex subunit)
- DRD1 (dopamine receptor D1)
- CORIN (corin, serine peptidase)
- SSBP2 (single stranded DNA binding protein 2)
- CCR3 (C-C motif chemokine receptor 3)
- CCL18 (C-C motif chemokine ligand 18)
- AKT1 (AKT serine/threonine kinase 1)
- CD28 (CD28 molecule)
- DRAP1 (DR1 associated protein 1)
- AMZ2 (archaelysin family metallopeptidase 2)
- COL8A2 (collagen type VIII alpha 2 chain)
- GADD45B (growth arrest and DNA damage inducible beta)
- BGN (biglycan)
- ADRB1 (adrenoceptor beta 1)
- APC2 (APC regulator of Wnt signaling pathway 2)
- FRMD8 (FERM domain containing 8)
- AURKA (aurora kinase A)
- ASRGL1 (asparaginase and isoaspartyl peptidase 1)
- GRN (granulin precursor)
- COLGALT2 (collagen beta(1-O)galactosyltransferase 2)
- ESS2 (ess-2 spliceosome associated protein)
- H3C11 (H3 clustered histone 11)
- CFLAR (CASP8 and FADD like apoptosis regulator)
- ADH5 (alcohol dehydrogenase 5 (class III), chi polypeptide)
- CPS1 (carbamoyl-phosphate synthase 1)
- CEP135 (centrosomal protein 135)
- ARHGAP29 (Rho GTPase activating protein 29)
- GTF2E2 (general transcription factor IIE subunit 2)
- CA5BP1 (carbonic anhydrase 5B pseudogene 1)
- EGR1 (early growth response 1)
- ELAVL4 (ELAV like RNA binding protein 4)
- TSPAN3 (tetraspanin 3)
- CREBL2 (cAMP responsive element binding protein like 2)
- HFE (homeostatic iron regulator)
- ASIC2 (acid sensing ion channel subunit 2)
- ABHD2 (abhydrolase domain containing 2, acylglycerol lipase)
- CTRB2 (chymotrypsinogen B2)
- DNASE2 (deoxyribonuclease 2, lysosomal)
- ARMC9 (armadillo repeat containing 9)
- XBP1 (X-box binding protein 1)
- ETHE1 (ETHE1 persulfide dioxygenase)
- DUS2 (dihydrouridine synthase 2)
- CDKN2D (cyclin dependent kinase inhibitor 2D)
- ATP6V1D (ATPase H+ transporting V1 subunit D)
- ARHGEF2 (Rho/Rac guanine nucleotide exchange factor 2)
- CD164 (CD164 molecule)
- CLDN7 (claudin 7)
- BBX (BBX high mobility group box domain containing)
